Organism: Homo sapiens
Source: Harmonizome dataset NIBR DRUG-seq U2OS MoA Box Gene Expression Profiles
Set type: drug perturbation
Association: gene-drug perturbation associations by differential expression of gene following drug perturbation
Measurement: gene expression by RNA-seq

Increased expression (5):
- MYL6 (myosin light chain 6)
- MMP1 (matrix metallopeptidase 1)
- POLR2I (RNA polymerase II subunit I)
- RPL11 (ribosomal protein L11)
- ELOB (elongin B)

Decreased expression (1):
- TIPIN (TIMELESS interacting protein)

Gene set: BA-75-MA47_0.1uM
Dose=0.1uM, Selurampanel, AMPA Antagonists targeting GRIA1 (Novartis, 45381907)
Link: https://pubchem.ncbi.nlm.nih.gov/compound/45381907
